Organism: Homo sapiens
Source: BioGRID ORCS
Library: CRISPRn focused 833 genes (Sherman, 2022) (CRISPRn, knockout, Cas9)
Format: Pool, positive and negative selection
Genes scored: 830
Analysis: MaGeCK
Hit criterion: Score.1 (Log2FC) < -1.0 AND Score.2 (FDR) < 0.05 OR Score.1 (Log2FC) > 1.0 AND Score.3 (FDR) < 0.05
Study: Bragazzi Cunha J (2023), PMID 37975674

Hits (122):
- ERBB2 (erb-b2 receptor tyrosine kinase 2): Log2FC -4.26
- MIR4472-2 (microRNA 4472-2): Log2FC -3.7
- MIR6859-1 (microRNA 6859-1): Log2FC -3.64
- ACTR2 (actin related protein 2): Log2FC -3.62
- DDX47 (DEAD-box helicase 47): Log2FC -3.61
- POLR3A (RNA polymerase III subunit A): Log2FC -3.29
- GAPDH (glyceraldehyde-3-phosphate dehydrogenase): Log2FC -3.09
- VCP (valosin containing protein): Log2FC -2.96
- VPS29 (VPS29 retromer complex component): Log2FC -2.96
- TINF2 (TERF1 interacting nuclear factor 2): Log2FC -2.88
- WASHC1 (WASH complex subunit 1): Log2FC -2.68
- SUPT16H (SPT16 homolog, facilitates chromatin remodeling subunit): Log2FC -2.65
- RPL12 (ribosomal protein L12): Log2FC -2.53
- ACTR3 (actin related protein 3): Log2FC -2.51
- PTPN11 (protein tyrosine phosphatase non-receptor type 11): Log2FC -2.5
- ATP6V0C (ATPase H+ transporting V0 subunit c): Log2FC -2.49
- ATP6V1A (ATPase H+ transporting V1 subunit A): Log2FC -2.44
- CLTC (clathrin heavy chain): Log2FC -2.4
- YJU2 (YJU2 splicing factor homolog): Log2FC -2.4
- POLA1 (DNA polymerase alpha 1, catalytic subunit): Log2FC -2.39
- DONSON (DNA replication fork stabilization factor DONSON): Log2FC -2.38
- ATP6V1B2 (ATPase H+ transporting V1 subunit B2): Log2FC -2.37
- ZNF217 (zinc finger protein 217): Log2FC -2.35
- EIF3I (eukaryotic translation initiation factor 3 subunit I): Log2FC -2.32
- SRP54 (signal recognition particle 54): Log2FC -2.27
- GINS1 (GINS complex subunit 1): Log2FC -2.26
- CHMP2A (charged multivesicular body protein 2A): Log2FC -2.21
- RPF2 (ribosome production factor 2 homolog): Log2FC -2.18
- DNM2 (dynamin 2): Log2FC -2.16
- SMARCE1 (SWI/SNF related BAF chromatin remodeling complex subunit E1): Log2FC -2.16
- ATP6V1E1 (ATPase H+ transporting V1 subunit E1): Log2FC -2.16
- RPS11 (ribosomal protein S11): Log2FC -2.12
- PSMA4 (proteasome 20S subunit alpha 4): Log2FC -2.06
- ARPC4 (actin related protein 2/3 complex subunit 4): Log2FC -2.05
- ELP3 (elongator acetyltransferase complex subunit 3): Log2FC -1.98
- SFPQ (splicing factor proline and glutamine rich): Log2FC -1.98
- WDR82 (WD repeat domain 82): Log2FC -1.95
- TNPO1 (transportin 1): Log2FC -1.95
- ARPC3 (actin related protein 2/3 complex subunit 3): Log2FC -1.92
- GTF2B (general transcription factor IIB): Log2FC -1.88
- TIMM10 (translocase of inner mitochondrial membrane 10): Log2FC -1.87
- TONSL (tonsoku like, DNA repair protein): Log2FC -1.83
- EGFR (epidermal growth factor receptor): Log2FC -1.81
- ALDOA (aldolase, fructose-bisphosphate A): Log2FC -1.8
- SACM1L (SAC1 like phosphatidylinositide phosphatase): Log2FC -1.8
- NDOR1 (NADPH dependent diflavin oxidoreductase 1): Log2FC -1.77
- CNOT1 (CCR4-NOT transcription complex subunit 1): Log2FC -1.75
- PABPC1 (poly(A) binding protein cytoplasmic 1): Log2FC -1.73
- PSMD4 (proteasome 26S subunit ubiquitin receptor, non-ATPase 4): Log2FC -1.73
- ELOB (elongin B): Log2FC -1.69
- RPP21 (ribonuclease P subunit p21): Log2FC -1.69
- ATP6V1C1 (ATPase H+ transporting V1 subunit C1): Log2FC -1.67
- SCAP (SREBF chaperone): Log2FC -1.66
- PCID2 (PCI domain containing 2): Log2FC -1.62
- EIF3C (eukaryotic translation initiation factor 3 subunit C): Log2FC -1.61
- WIPF2 (WAS/WASL interacting protein family member 2): Log2FC -1.57
- MMS19 (MMS19 cytosolic iron-sulfur assembly component): Log2FC -1.57
- EIF2B1 (eukaryotic translation initiation factor 2B subunit alpha): Log2FC -1.57
- BRF1 (BRF1 general transcription factor IIIB subunit): Log2FC -1.57
- EIF3CL (eukaryotic translation initiation factor 3 subunit C like): Log2FC -1.57
- GTPBP4 (GTP binding protein 4): Log2FC -1.56
- ATP6AP1 (ATPase H+ transporting accessory protein 1): Log2FC -1.54
- DHX16 (DEAH-box helicase 16): Log2FC -1.52
- WDR18 (WD repeat domain 18): Log2FC -1.51
- ATP6V1H (ATPase H+ transporting V1 subunit H): Log2FC -1.5
- CSNK2B (casein kinase 2 beta): Log2FC -1.48
- KDM1A (lysine demethylase 1A): Log2FC -1.44
- SMARCA5 (SNF2 related chromatin remodeling ATPase 5): Log2FC -1.43
- RBX1 (ring-box 1): Log2FC -1.41
- DDX18 (DEAD-box helicase 18): Log2FC -1.4
- ATP6V0B (ATPase H+ transporting V0 subunit b): Log2FC -1.39
- ASH2L (ASH2 like, histone lysine methyltransferase complex subunit): Log2FC -1.36
- DDX10 (DEAD-box helicase 10): Log2FC -1.35
- RAC1 (Rac family small GTPase 1): Log2FC -1.34
- VMP1 (vacuole membrane protein 1): Log2FC -1.34
- GTF3C5 (general transcription factor IIIC subunit 5): Log2FC -1.33
- ATP6V0D1 (ATPase H+ transporting V0 subunit d1): Log2FC -1.33
- UBR4 (ubiquitin protein ligase E3 component n-recognin 4): Log2FC -1.32
- PCF11 (PCF11 cleavage and polyadenylation factor subunit): Log2FC -1.31
- MED17 (mediator complex subunit 17): Log2FC -1.31
- CDK7 (cyclin dependent kinase 7): Log2FC -1.3
- TRIAP1 (TP53 regulated inhibitor of apoptosis 1): Log2FC -1.29
- CDC42 (cell division cycle 42): Log2FC -1.28
- RNASEK (ribonuclease K): Log2FC -1.27
- NDUFB9 (NADH:ubiquinone oxidoreductase subunit B9): Log2FC -1.26
- MRPS25 (mitochondrial ribosomal protein S25): Log2FC -1.26
- SETD1A (SET domain containing 1A, histone lysine methyltransferase): Log2FC -1.26
- RAD54L2 (RAD54 like 2): Log2FC -1.25
- ATP6V1G1 (ATPase H+ transporting V1 subunit G1): Log2FC -1.23
- WASHC4 (WASH complex subunit 4): Log2FC -1.21
- NPIPA5 (nuclear pore complex interacting protein family member A5): Log2FC -1.19
- H2BC11 (H2B clustered histone 11): Log2FC -1.19
- BPTF (bromodomain PHD finger transcription factor): Log2FC -1.18
- SIAH1 (siah E3 ubiquitin protein ligase 1): Log2FC -1.16
- NARS2 (asparaginyl-tRNA synthetase 2, mitochondrial): Log2FC -1.15
- RPL35 (ribosomal protein L35): Log2FC -1.14
- INTS2 (integrator complex subunit 2): Log2FC -1.12
- ALG11 (ALG11 alpha-1,2-mannosyltransferase): Log2FC -1.11
- ELOC (elongin C): Log2FC -1.11
- FNTB (farnesyltransferase, CAAX box, subunit beta): Log2FC -1.1
- ANAPC1 (anaphase promoting complex subunit 1): Log2FC -1.1
- VPS35 (VPS35 retromer complex component): Log2FC -1.09
- NOC4L (nucleolar complex associated 4 homolog): Log2FC -1.08
- KAT6A (lysine acetyltransferase 6A): Log2FC -1.07
- GRPEL1 (GrpE like 1, mitochondrial): Log2FC -1.07
- COMMD3 (COMM domain containing 3): Log2FC -1.06
- PIAS1 (protein inhibitor of activated STAT 1): Log2FC -1.05
- DNMT1 (DNA methyltransferase 1): Log2FC -1.02
- DPP9 (dipeptidyl peptidase 9): Log2FC 1.03
- SMAD4 (SMAD family member 4): Log2FC 1.04
- NPTX2 (neuronal pentraxin 2): Log2FC 1.06
- CENPV (centromere protein V): Log2FC 1.07
- TSPY1 (testis specific protein Y-linked 1): Log2FC 1.08
- PGBDF (plakoglobin binding and degradation factor): Log2FC 1.09
- DUSP28 (dual specificity phosphatase 28): Log2FC 1.15
- MIR661 (microRNA 661): Log2FC 1.2
- MIXL1 (Mix paired-like homeobox): Log2FC 1.21
- NR2F6 (nuclear receptor subfamily 2 group F member 6): Log2FC 1.24
- NHLH2 (nescient helix-loop-helix 2): Log2FC 1.28
- DRD4 (dopamine receptor D4): Log2FC 1.56
- FNDC10 (fibronectin type III domain containing 10): Log2FC 1.62
- CYS1 (cystin 1): Log2FC 2.15

Screen: Cell-essential genes in Calu-3, 0.0 MOI
A genome-wide CRISPR screen was carried out in lung-derived Calu-3 cells to identify cell type specific positive and negative modifiers of cell fitness. The custom CRISPR library targeted 833 genes implicated in SARS-CoV-2 biology as they were previously identified as modifiers of ACE2 surface abundance (see CRISPR screens from PMID: 35231079). This CRISPR screen served as a SARS-CoV-2 pre-infection control to identify genes for which disruption influenced the fitness of uninfected cells.
Cells: Calu-3 (Lung Adenocarcinoma Cell Line)
Setup: Timecourse, 3 Weeks, 0.0 MOI
Phenotype: viability
